# Vinblastine (sulfate)_C32

Organism: Homo sapiens
Source: Harmonizome dataset Tahoe Therapeutics Tahoe 100M Perturbation Atlas
Set type: drug perturbation
Association: gene-drug perturbation associations by differential expression of gene following drug perturbation
Measurement: gene expression by RNA-seq

Vinblastine (sulfate) perturbation in C32 cell line (Tahoe Therapeutics)

Increased expression (100):
MAGI2, IMMP2L, GPC6, NLGN1, HIVEP3, MDGA2, FMN1, LEF1, ASPH, FRMD4A, MACROD2, IGFBP5, PCDH7, PRELID2, SETBP1, CTTNBP2, PHC2, EXOC4, SERPINE2, WWTR1, IGF2BP3, MMP16, TMEM178B, LRMDA, TMTC2,
NAV3, ITPR2, PITPNC1, PDIA4, HMCN1, UTRN, OSBPL10, DOCK4, A2M, ITPR1, PDE10A, AHR, TNIK, CDK14, COL19A1, SOX5, HSP90AB1, SCFD2, ACSL3, GBE1, OXR1, EYA1, ETV6, SPTBN1, TNFRSF19,
FBXL17, SMYD3, ST6GALNAC3, MITF, NPC1, CHST11, HNRNPA2B1, NEGR1, EFCAB13, NHSL1, TRIM9, EHBP1, AHCYL2, GNAQ, SDCCAG8, CAMSAP2, PFKFB4, ATXN1, MBD5, NBEA, SNTB1, NRCAM, MEF2C, LINGO2, CDH19,
SDC2, VPS13B, PARD3B, TANC2, TEAD1, IL6ST, SHROOM4, SIPA1L1, IFI16, ASPM, ST6GAL1, PI15, TCF12, PPFIBP1, MAML3, ARL15, DPYD, AFAP1, RAD51B, ATM, SVIL, LRAT, RHOJ, PTGS2, AOPEP

Decreased expression (100):
GAPDH VIM NDRG1 TMSB10 MT2A HLA-B PTMA GDF15 HSPA5 FTL FN1 VGF HILPDA RPL35A ENO1 RPLP1 RPL37A AKAP12 RPS8 PABPC1 S100A6 RPS6 MDM2 ACTG1 RPS19
ERO1A ADM RPLP2 PKM P4HB ATP2B4 TPT1 TMEM158 RPS13 RPS12 VDAC1 POLR2A RBPJ WSB1 CALD1 RPS23 SFTPA2 CD44 RPL9 EIF1 WDR45B LGALS1 EGR1 ATP1A4 RPL31
ENO2 RPL11 RPL36 RPL19 RPL23 S100A10 FYN ESYT2 KMT2C NUCKS1 KTN1 RPS27A DCBLD2 KDM5B LMNA TAC4 TAF15 RPS29 PTTG1IP RPL5 GNAS IGF2 GOLGA4 MYH9 RPL34
RAB7A CALR LOC112694756 RPS3 IFITM3 UBE2H RPL28 RABGEF1 RPL8 EEF2 UBC UQCRB PTPRF RPL37 COPA CD109 GARS1 FOSL1 ATF4 IER3 RPS16 HLA-A RPS17 HSPB1 POTEF
